Gene set: Brd9 Mkl-1 Merkel Mcc GSE124861 3
Species: Homo sapiens
Database: Enrichr library RNAseq Automatic GEO Signatures Human
Study: GSE124861
Set type: genes differentially expressed between conditions of a GEO RNA-seq study

Up-regulated or higher (250):
ABLIM1, AC009302.2, ACVR1, ADAMTS14, ADAMTS5, ADCYAP1, AHCYL2, ALCAM, AMOTL2, AMPH, ANK3, ANTXR2, ANXA2, ARMCX2, ARPP21, ATOH8, AVIL, B3GAT2, BAALC, BACH2, BASP1, BEGAIN, BICD1, BRINP2, C14orf132,
CA10, CACNA1G, CACNG5, CADM1, CADPS, CALB2, CALCB, CAMSAP2, CD24, CDH10, CDH11, CDHR1, CHD5, CHL1, CHRNA3, CHRNB4, CITED2, CLDN4, CLIP3, CNGB1, CNN3, CNR1, CNTNAP1, COL17A1, CORO2B,
CPLX2, CPXM1, CRABP2, CRLF1, CRYBG1, CTNND2, CYP27C1, DAGLA, DLC1, DLK2, DLL1, DOC2B, DOK4, DRGX, DSEL, DTX1, DYNC1I1, EBF2, EGR1, ELAVL4, EPHA4, ERN1, ETV5, EXT1, FAM43A,
FAM78B, FGF14, FGFR2, FLRT2, FREM2, FSD1L, FXYD6, FZD7, FZD8, GAP43, GATM, GFI1, GFRA2, GNG2, GPR12, GPR143, GPR176, GRIN2A, GRIN2D, GRIP1, GSDME, HAP1, HAPLN3, HR, HRK,
HRNR, HS3ST2, ID1, ID2, ID3, ID4, IGFBP5, INSC, INSYN2A, IRF2BPL, JARID2, JCAD, JPH3, KANK4, KCNA2, KCNC4, KCNJ2, KCNK9, KCNS2, KICS2, KLK11, L1CAM, LBH, LIMCH1, LPAR1,
LRFN2, LRRN3, LSAMP, LTBP4, MAB21L1, MAPK8IP3, MCAM, MCC, MDGA1, MEX3D, MFAP4, MGAT5B, MMD, MMP2, MTURN, MYOM2, MYT1, NACAD, NCAN, NEGR1, NEUROD1, NEUROD6, NMNAT2, NPTX1, NPTX2,
NRCAM, NSG1, NTF3, NTSR1, NXPH1, OTOF, PALLD, PALM2AKAP2, PALS2, PAPSS1, PCDH8, PDE2A, PEDS1-UBE2V1, PIANP, PIRT, PLPP4, PPFIA2, PRIMA1, PRLHR, PROM1, PTPRR, PTPRT, RAB30, RBMS3, REEP1,
RGMB, RIN2, RPRM, RTN4RL1, RUBCNL, SAMD14, SCD5, SCN11A, SCRT1, SEMA3C, SEMA3F, SERINC5, SERTAD4, SGCD, SH2D3C, SHROOM2, SLC17A6, SLC24A2, SLC37A1, SLITRK6, SMAD9, SMARCA1, SMIM35, SNAP25, SORCS2,
SORL1, SPECC1L-ADORA2A, SPMIP5, SPRED2, SPRY4, ST18, ST6GAL2, ST6GALNAC5, STMN2, STOML3, SVEP1, SVOP, SYNDIG1, SYT4, SYTL5, TAC1, TBC1D9, TEK, TENM2, TFF3, THSD4, THSD7B, TIMP3, TIPE3, TMCC3,
TMEM130, TMEM158, TMEM59L, TMEM64, TNC, TP53I11, TPPP, TRAF5, TRIB2, TRIM2, TRMT9B, TRPM8, TSHZ2, TUBB2A, UBE2QL1, UNC5D, VASH1, VASH2, VAT1L, VSIG8, VSTM2L, VWA5B2, WSCD2, YPEL1, ZEB1

Down-regulated or lower (250):
CDH1, MECOM, SIGIRR, NTN4, WNT10A, HDGF, CDCA5, MOCOS, ZAP70, SCNN1A, MT-CYB, MT-ND2, SLC6A18, TRIP13, COL11A1, TROAP, C14orf39, CSRP2, CDH26, EYS, GFY, ADRA2B, MT-ND4, RRM2, UACA,
LRIG1, ST14, IFIH1, MYLK3, ARHGEF39, ZNF511, MAG, TMT1A, UBE2C, DYRK4, FOXN4, CENPS-CORT, TGIF2, RUMY2, CEP55, GNG5, AK5, CHODL, TNS1, NFKB2, CDCA7L, ESRP1, BIRC5, MTRNR2L1, LFNG,
NEURL1B, KIF4A, XRCC2, NUAK2, RUMY1, SLC29A1, CDC20, HMMR, MEGF10, MT-ND6, CCNB1, RP11-15P13.1, CDH20, AURKB, CCL19, CDCA3, CASP7, CRABP1, AP000275.65, TNFRSF13C, CDIN1, MT-CO1, RPL23AP24, NEIL3, EEF2KMT,
HSD11B2, MT1X, FAT1, MT-CO3, RET, MT-ND1, PLS3, SLC43A1, AGTR2, MT-ATP6, RPS11P6, ALDH1A1, KCNJ6, TRIM59, CKS2, CBFA2T3, TNFRSF1A, MAN1A1, AC011933.2, BLM, RPS27L, RP11-599J14.2, B3GNT5, MB, SYNDIG1L,
AHNAK, NCAPH, CKS1B, KIF23, KIF2C, PLK1, EXO1, ALDH1B1, PAX9, ARHGAP8, BCL2L12, MAD2L1, PRR15L, SPAG5, FGF7, MARVELD3, PTH2R, SPDEF, MTRNR2L8, NID1, NUP62CL, PADI2, CTD-2192J16.22, PSTPIP1, BUB1,
AIPL1, XKRX, KCNQ4, NFATC1, LIMA1, CCNA1, LRRN2, AMOT, TRAM2, PHLDB3, CLDN5, FANCD2, MT-CO2, TBXT, MTATP6P1, ORC6, DIAPH3, CCNB2, IFI30, MTRNR2L12, ASF1B, FOXM1, CA9, PIMREG, BNIP3P1,
PKP2, HMGB2, NEURL1, RASSF6, LRRC28, KCNQ1, LEF1, TUBB8, SHISAL2B, ZCCHC9, AURKA, SH3YL1, FLI1, STARD10, TSKU, ATG16L2, GNGT1, RAD54L, FST, RP11-766F14.2, ADAM28, HMGN5, SKA3, CDKN3, STEAP3,
FBLN7, CKS1BP3, AGPAT2, KNSTRN, CDCA8, SYBU, TCERG1L, LYG1, PPARG, CTD-2195M15.1, SEC24D, SLC6A19, AC068134.10, MT2A, CDK1, PTTG1, MYOCD, MUC1, RP11-452N17.1, SELENOM, KCNH5, PIR, GPNMB, MCUB, PSME1,
USP18, IGHG3, RP11-159D12.5, MTRNR2L6, CFAP96, HLA-C, HLA-E, PPIC, ERFE, ACKR3, SACK1D, FAM174B, ARHGEF33, BMP7, TLE2, DLEU1, PCLAF, C12orf75, FITM1, NEK2, POC1A, HLA-B, LAD1, IGHG4, CPNE6,
SAPCD1, RP1-302G2.5, TACC3, CA8, GRIN2C, CH17-264B6.4, CDC25C, SHCBP1, CNPY1, PRAG1, ACP3, LAMP3, BHLHE40, SKA1, CLNK, PARM1, CFAP61, MGST1, TNNI1, AP1M2, PBK, C1R, SLC38A5, CCNA2, KDF1
